Phenylephrine (hydrochloride)_HepG2/C3A
Homo sapiens, Harmonizome dataset Tahoe Therapeutics Tahoe 100M Perturbation Atlas

Phenylephrine (hydrochloride) perturbation in HepG2/C3A cell line (Tahoe Therapeutics)

Set type: drug perturbation
Association: gene-drug perturbation associations by differential expression of gene following drug perturbation
Measurement: gene expression by RNA-seq

Increased expression (100):
ERRFI1, HSP90AB1, PLOD2, P4HA1, SERPINA1, ENO1, TF, SERPINA3, ZNF292, GBE1, PTTG1IP, MDM2, DSPP, FBF1, FNDC3B, CCNL1, INSIG2, ID2, HIVEP2, CPE, ESYT2, SPTBN1, PCGF5, GRK3, P4HB,
PABPC1, RAB6A, AFDN, DDIT4, UACA, RNF19A, BHLHE40, PLIN2, ARRDC3, FAM13A, ELL2, FGG, NEDD9, HSP90AA1, CANX, LPGAT1, NPM1, DSCAM, SLC7A2, PDE8A, CFB, TNFAIP3, MLLT10, NDRG1, KDM3A,
RNF149, IPO5, ROBO1, MXI1, SRRM1, SLC11A2, FHIP1A, AHSG, MTSS1, KIF1B, EIF4B, PRKAR1A, BBX, EIF3A, SCAF11, KMT2E, UBA6, RYBP, EGLN1, MAP2K1, RICTOR, LCOR, ACTR3, PDS5B, HELZ,
ASCC3, DYRK1A, STRN3, ADM, RIOK3, VPS13A, PIAS2, ARFGEF3, PHYHIPL, OXR1, SMAP1, HSPD1, UBR5, SF3B3, TOR1AIP2, EEF1A1, SELENOP, ERO1A, TFPI, HOOK2, RANBP9, TNS1, PDIA3, PCCA, RBPJ

Decreased expression (100):
FN1 NKD1 IGF2 C3 EHBP1 SAMD4A GPC6 PLCB1 NPAS2 MAML2 ITPR2 DLC1 PTCHD4 TM4SF1 DCBLD2 VCL ITGA2 SNTB1 BCL2L1 ATXN1 SPATS2L EXT1 GPAM DST LMCD1
MT2A ANKRD1 GAPDH DNAH17 FRMD5 EGR1 RPLP1 UBASH3B SMAD3 STAT1 ZBTB20 DOCK4 ASAP2 PATJ STK17A EIF4G3 TIMP1 ABTB3 RERE FARP1 FAM107B PEG3 ITGAV MRTFA KRT23
CP TNFSF14 SMURF2 RASGRF2 FILIP1L CAPZB PDGFB UBR4 PTPRF MBNL2 KLF6 HDAC4 LRMDA TRIO MAPK8 OSBPL10 FAM135A TMSB10 RNF213 COMMD10 DHRS3 ITGB5 SEPTIN9 SVIL SLC6A14
TBC1D22A RPL35A ZFAND3 ROCK2 CLTC RPS24 CCDC146 LOC112694756 RUNX1 TPM1 PRRC2B ERC2 THBS1 SLC20A2 ARHGEF28 UBE2D2 PTPRK CNKSR3 RIGI GNAS RRBP1 GPC3 IGF1R CLIP2 RALY
